CPC014 HT29 6H-BRD-K07061353-10.0
Homo sapiens, Enrichr library LINCS L1000 Chem Pert

Set type: genes differentially expressed after treatment with a drug or compound
Resource: https://clue.io/

Up-regulated or higher (54):
MPC2, ITGB3BP, HSP90B1, CALM3, FRS3, EPN2, ZNF132, CD40, PRB1, HNRNPA3, CNTN1, AKAP8L, EP300, SPATA6, IGHM, VAV3, CYP2W1, DICER1, ABHD2, RITA1, RNH1, PRKAG2, BUB1, ACTN2, CTDP1,
BCLAF1, MELK, ERLIN1, PHGDH, CIB2, CASKIN2, C5, CCL25, EZH1, RPA2, PKP3, BSPRY, ADAM18, CTDSP1, MNAT1, JUN, TMEM258, PLS1, TPM1, PTK2B, CAPN10, POLG2, CDHR1, CCDC144A, LDAH,
CLN3, CD81, NREP, HSPH1

Down-regulated or lower (46):
DDIT4, MTCL1, SMNDC1, H4C4, CCDC15, EPHA3, HLA-DRA, ASMT, C10orf95, BCLAF1, CDC42BPA, HDAC6, ASAP3, CD164, AURKA, IL27RA, CPNE6, NPR2, NOS3, ATP2B1, GNA11, NR3C2, AAK1, BZW1, GTF3C2,
ZSCAN5A, ATP9A, DNAL4, LDAH, IL1R1, CA4, DNTTIP2, CPNE3, AMDHD2, ZSWIM1, AGL, BAHCC1, CARMIL1, AKR7A3, HEMK1, FAM149B1, FOXG1, CD84, NRAS, CMPK1, IPO7
